Organism: Homo sapiens
Source: Enrichr library LINCS L1000 Chem Pert
Set type: genes differentially expressed after treatment with a drug or compound
Resource: https://clue.io/

Up-regulated or higher (24):
CLN5, ANXA2P1, GRIK1, WASHC3, IGF1R, KLHL27, CALCRL, NOTCH1, FBLN1, C1QB, EVI5, DEFB1, PLCE1, C5, ARID4B, BHLHE40, COCH, CAPRIN1, AMDHD2, C1QA, PLK1, ADA, AJAP1, TM4SF1

Down-regulated or lower (10):
- ZNF287 (zinc finger protein 287)
- BDH2 (3-hydroxybutyrate dehydrogenase 2)
- IGHM (immunoglobulin heavy constant mu)
- ATP2B2 (ATPase plasma membrane Ca2+ transporting 2)
- CRYZL1 (crystallin zeta like 1)
- GNAS (GNAS complex locus)
- DPP6 (dipeptidyl peptidase like 6)
- ATF1 (activating transcription factor 1)
- DTNB (dystrobrevin beta)
- GFRA2 (GDNF family receptor alpha 2)

Gene list: CPC004 PC3 6H-paroxetine hydrochloride-10.0
